Organism: Homo sapiens
Source: Harmonizome dataset LINCS L1000 CMAP Signatures of Differentially Expressed Genes for Small Molecules
Set type: small molecule perturbation
Association: gene-small molecule associations by differential expression of gene following small molecule perturbation
Measurement: gene expression by L1000 assay

Increased expression (96):
- 1060P11.3
- ADRB2 (adrenoceptor beta 2)
- ASS1 (argininosuccinate synthase 1)
- ATF3 (activating transcription factor 3)
- BTG2 (BTG anti-proliferation factor 2)
- CCN1 (cellular communication network factor 1)
- CCND2 (cyclin D2)
- CD55 (CD55 molecule (Cromer blood group))
- CDKN1A (cyclin dependent kinase inhibitor 1A)
- CHIC2 (cysteine rich hydrophobic domain 2)
- CNOT4 (CCR4-NOT transcription complex subunit 4)
- COBL (cordon-bleu WH2 repeat protein)
- COPS7A (COP9 signalosome subunit 7A)
- CXCL13 (C-X-C motif chemokine ligand 13)
- DACH1 (dachshund family transcription factor 1)
- DDB2 (damage specific DNA binding protein 2)
- DUSP14 (dual specificity phosphatase 14)
- DUSP5 (dual specificity phosphatase 5)
- DYRK3 (dual specificity tyrosine phosphorylation regulated kinase 3)
- EGR1 (early growth response 1)
- EGR2 (early growth response 2)
- EGR3 (early growth response 3)
- ELANE (elastase, neutrophil expressed)
- ESR1 (estrogen receptor 1)
- FOSB (FosB proto-oncogene, AP-1 transcription factor subunit)
- FOSL1 (FOS like 1, AP-1 transcription factor subunit)
- FOXD1 (forkhead box D1)
- GADD45A (growth arrest and DNA damage inducible alpha)
- GADD45B (growth arrest and DNA damage inducible beta)
- H1-2 (H1.2 linker histone, cluster member)
- H2AC6 (H2A clustered histone 6)
- H2AC8 (H2A clustered histone 8)
- H2BC10 (H2B clustered histone 10)
- H2BC12 (H2B clustered histone 12)
- H2BC12L (H2B clustered histone 12 like)
- H2BC5 (H2B clustered histone 5)
- H2BC6 (H2B clustered histone 6)
- H2BC7 (H2B clustered histone 7)
- H2BC8 (H2B clustered histone 8)
- H2BC9 (H2B clustered histone 9)
- H4C8 (H4 clustered histone 8)
- HBEGF (heparin binding EGF like growth factor)
- HES1 (hes family bHLH transcription factor 1)
- HMOX1 (heme oxygenase 1)
- IER3 (immediate early response 3)
- IER5 (immediate early response 5)
- JUN (Jun proto-oncogene, AP-1 transcription factor subunit)
- KLF10 (KLF transcription factor 10)
- LGALS3 (galectin 3)
- MAFF (MAF bZIP transcription factor F)
- MAGEB2 (MAGE family member B2)
- MCL1 (MCL1 apoptosis regulator, BCL2 family member)
- MIR22HG (MIR22 host gene)
- MMP9 (matrix metallopeptidase 9)
- MT1E (metallothionein 1E)
- MT1M (metallothionein 1M)
- MT1X (metallothionein 1X)
- MTSS1 (MTSS I-BAR domain containing 1)
- NCAM1 (neural cell adhesion molecule 1)
- NFE2L2 (NFE2 like bZIP transcription factor 2)
- NR4A2 (nuclear receptor subfamily 4 group A member 2)
- NR4A3 (nuclear receptor subfamily 4 group A member 3)
- NUPR1 (nuclear protein 1, transcriptional regulator)
- PDGFC (platelet derived growth factor C)
- PDLIM1 (PDZ and LIM domain 1)
- PEG3 (paternally expressed 3)
- PER2 (period circadian regulator 2)
- PHLDA2 (pleckstrin homology like domain family A member 2)
- PLK2 (polo like kinase 2)
- PMAIP1 (phorbol-12-myristate-13-acetate-induced protein 1)
- PPM1D (protein phosphatase, Mg2+/Mn2+ dependent 1D)
- PPP1R15A (protein phosphatase 1 regulatory subunit 15A)
- PROM1 (prominin 1)
- PTN (pleiotrophin)
- RAB11FIP1 (RAB11 family interacting protein 1)
- RAP2B (RAP2B, member of RAS oncogene family)
- RPS11 (ribosomal protein S11)
- RRS1 (regulator of ribosome synthesis 1)
- SAMSN1 (SAM domain, SH3 domain and nuclear localization signals 1)
- SATB2 (SATB homeobox 2)
- SESN1 (sestrin 1)
- SFRP4 (secreted frizzled related protein 4)
- SIK3 (SIK family kinase 3)
- SLC30A1 (solute carrier family 30 member 1)
- SSX1 (SSX family member 1)
- STAR (steroidogenic acute regulatory protein)
- STIMATE (STIM activating enhancer)
- TCF4 (transcription factor 4)
- TENT5A (terminal nucleotidyltransferase 5A)
- TIPARP (TCDD inducible poly(ADP-ribose) polymerase)
- TMEM158 (transmembrane protein 158)
- VAMP8 (vesicle associated membrane protein 8)
- VDAC1 (voltage dependent anion channel 1)
- YRDC (yrdC N6-threonylcarbamoyltransferase domain containing)
- ZCCHC2 (zinc finger CCHC-type containing 2)
- ZMAT3 (zinc finger matrin-type 3)

Decreased expression (78):
ABCC4 ADD3 AKR1B10 AKR1C1 AKR1C2 AKR1C3 ARNT2 ASPH AZGP1 B4GALT5 BASP1 BIN1 BNIP3 CAV1 CCND1 CD59 CDK1 CEMIP COL1A2 COL3A1 COL4A1 COL4A2 COL5A2 COL6A1 COL6A3
CXCL14 CXCL5 DIP2C ERBB3 FCGRT FSTL1 GGH HLA-B HLA-DPA1 HLA-DRA HMGA2 HPGD IFNGR1 IFRD2 IGFBP4 KIF11 L1CAM LPAR1 LTB MAP2K6 MARCKSL1 MLLT11 NME4 NUSAP1 PBK
PCLAF PGM1 PLP1 PNMA2 QDPR RASSF2 RFNG RGS5 S100A7 SEL1L3 SEMA3C SLC1A1 SOX11 SPARC TBC1D16 TBL1XR1 TFAP2B TFPI2 TOP2A TSPAN6 TUBB2B UBE2A UBE2C UCHL1 WNT5A
WWTR1 ZNF395 ZNF589

Gene set: BRD-K33379087_tivantinib_A375_24_h_3.33_um
